# CAY-10578

Organism: Homo sapiens
Source: Enrichr library LINCS L1000 Chem Pert Consensus Sigs
Set type: genes differentially expressed after treatment with a drug or compound
Resource: https://maayanlab.cloud/sigcom-lincs/#/Download

Up-regulated or higher (247):
ABCA6, ABCA8, ABCC4, ABHD6, ACAT2, ADD3, ADGRG2, AEBP1, ALDH8A1, ANGPTL2, ARB2A, ARHGEF40, ASPN, ATF5, ATP2B4, ATP8B1, BAX, BCHE, BCL2A1, BEX3, BNC2, BTBD3, CALB1, CALCA, CAPRIN2,
CBS, CD36, CD83, CDA, CDC20, CDCA4, CDIPT, CDKN1B, CDV3, CFH, CHAC1, CHN2, CILP, CIRBP, COL1A2, COL21A1, COL3A1, COLEC12, CORO1A, CRIP1, CSE1L, CSRP2, CST1, CST7, CTBP2,
CTSK, CXCL3, CXCL9, CYBA, CYP26B1, CYP3A5, DACT1, DAPK1, DDX21, DIP2A, DMXL2, DNAJC7, DNM1, DNMT3B, DPYSL2, ECM2, EDNRA, EDNRB, EIF5, EIF5A, EMP2, EMP3, ENPP4, EPHB2, ESRP1,
FADS1, FAP, FASTKD5, FBN1, FBXW12, FERMT1, FERMT2, FGL2, FMO1, FPGS, FZD5, G0S2, GAL, GAPDH, GFRA1, GINS1, GLI2, GLT8D2, GPM6B, GREM1, GUCY1A1, GULP1, HAUS2, HEY1, HLA-DPA1,
HLA-DQB1, HMGB2, HNRNPA2B1, HNRNPH1, HNRNPM, HNRNPR, HPGD, IARS2, ID1, ITGAM, ITM2A, JAM3, KANK2, KCNE4, KHDRBS3, KLF9, LGR4, LMNB1, LRRC17, LSM8, LTBP1, MAF, MAGEA12, MAGEA3, MAGEA6,
MAP3K5, MAP7, MAPKAPK3, MARCKS, MATN2, MBP, MDC1, MECOM, MFAP2, MKNK2, MMP12, MMP3, MRPS16, MRPS30, MTCL1, MYBL1, MYL9, NBN, NCF2, NECTIN3, NEFH, NID2, NOTCH2NLA, NPIPB3, NPTX1,
NPY1R, NQO2, NR2F6, NUAK1, OGN, PALLD, PAPSS2, PBX3, PCK1, PDGFRA, PFDN6, PHIP, PIEZO2, PIR, PITPNC1, PLA2G2A, PLAAT3, PLAGL1, PLEK, PLEKHM1, PLN, PNN, POLR1B, PPARG, PPP3CA,
PRG4, PRKAR2B, PRR11, PRUNE1, PSD3, PSIP1, PSMD6, RBM12B, RDH14, RGS17, RHOBTB3, RHOF, RMDN1, RNF139, ROBO1, RPA3, RPL36AL, RRS1, SAC3D1, SCUBE2, SERINC5, SFPQ, SFRP4, SH3BGRL, SHOX2,
SLC26A2, SMARCA1, SORBS3, SPECC1L, SPEN, SPRY2, STARD13, STEAP1, STK10, STUB1, SULT1C2, SUPT16H, SUPT3H, TBC1D2B, TBC1D31, TGFBR3, THAP11, THBS2, THBS4, TLR4, TMEM176B, TNFAIP6, TNFRSF11B, TRHDE, TSPAN8,
TTN, TUBB2B, TUBB4B, TWIST1, TYRP1, TYW2, U2AF1, UGDH, VANGL1, VCL, ZBTB20, ZFPM2, ZIC1, ZNF160, ZNF302, ZNF423, ZNF589, ZNF611, ZNF652, ZNF665, ZNF721, ZW10

Down-regulated or lower (247):
DUSP14, MUC5B, CLCA2, TRIM29, POR, CD55, DDIT4, NNMT, TSPAN1, JUP, SLC2A5, RAP2C, SERPINA3, HBB, LBH, PMM2, OGFOD3, MT1HL1, HGD, RGCC, AZGP1, MX2, NINJ1, PLAAT4, TMED3,
LCN2, ATP6AP1, EFNA1, APLP2, TXNDC9, DSC3, CCL20, ALDH1A1, ATP6V0E2, FGB, RND1, PI3, S100A2, NSDHL, MX1, CST6, YBX3, MYO6, SERPINA1, GALNT6, NQO1, SOX9, SHANK2, CETN2, CD74,
CX3CL1, CASP4, NMU, RGS2, ELF3, TMEM255A, SLPI, ATF3, TES, VAMP8, DSP, CRYBG1, KRT16, SPDEF, C3, DDX3Y, KRT81, IDH2, CFB, AKAP7, MAP3K8, GTPBP8, PLCB1, S100A14, MED24,
KCNN4, TNFSF10, IL13RA1, GNAS, ALB, SCPEP1, PLEKHB1, ISG20, PGF, SELENBP1, NHERF1, TDRD7, CFI, OAS2, GABRP, CAVIN2, NFATC3, TF, PENK, S100A8, PPL, CCN2, KRT5, S100A9, SSR4,
TGM2, DNAJB9, ERGIC3, TBC1D9, TMEM45A, TEX10, CYP1B1, DYRK4, CDKN1A, GRIA2, S100A10, IFITM3, HMOX1, VPS28, CXCL8, CTSB, HSPH1, NELL2, GOLM1, LGALS3, PRSS8, LSM5, VAMP7, MT2A, ARHGDIB,
BLNK, VTCN1, MOSPD1, CSRP1, STK17A, NEDD4, PCSK1N, KLK5, CASP10, RIPOR2, SLC19A2, RTP4, PLA2G4A, IFI44, NUPR1, STX18, NMT2, IGFBP2, KRT14, LOX, MICB, ADGRL2, GDF15, IFI44L, ARID4B,
DNAJC12, RARRES1, FZD6, FEZ1, SORBS2, PCP4, TRIB2, PTN, IL6, SCARB1, HLA-DQA1, TNFRSF12A, HLA-B, OPTN, AQP3, SUPV3L1, ACTB, MS4A3, MCOLN1, KRT7, CHEK1, HYOU1, TMEM123, PLAC8, MCAM,
PDLIM1, CRABP2, GOLT1B, EMP1, KRT18, DEFB1, LIMCH1, AMOTL2, MUC4, PROM1, TRIM22, KRT15, SLC6A14, MMP7, CCN1, ST6GAL1, ALDH3B2, STAP1, STK38L, TCN1, RSF1, NAPA, CLU, NEDD9, CYP1A1,
APOB, ASNS, SUB1, GADD45B, SAT1, DSG3, KPNA3, KRT6B, TGFBR2, GCNT1, IKZF1, LAP3, HERPUD1, TACSTD2, STATH, VPS72, IFITM2, CRYAB, UNC93B1, MT1X, CALR, PIGR, CHI3L1, PRSS21, IFI16,
MLF2, CP, SYNM, CSTA, HSPA6, KRT23, MT1F, GABRE, MT1G, IL32, CTNND1, MT1H, PDZK1IP1, FGG, SERPINH1, GABARAPL1, KRT17, PCBP2, BAG3, ANPEP, IFI27, MT1E
